# BRD-A38878059_BL-077_PHH_24.0_h_10.0_um

Organism: Homo sapiens
Source: Harmonizome dataset LINCS L1000 CMAP Signatures of Differentially Expressed Genes for Small Molecules
Set type: small molecule perturbation
Association: gene-small molecule associations by differential expression of gene following small molecule perturbation
Measurement: gene expression by L1000 assay

Increased expression (18):
1060P11.3, ASAP2, BST2, CD36, CDKN2A, DEPP1, ESR1, FABP4, IDS, IFI44L, IFIT1, ISG15, KIF14, LEPROT, METRN, SST, STC2, THBD

Decreased expression (34):
CDKN1B, SRSF1, RGS1, DLD, YWHAE, DICER1, INSM1, MSMB, SEL1L3, IGKV1-5, G3BP1, C6orf62, SEMA6A, RRM1, BEX1, S100P, CSTA, REEP1, POLR2K, PCP4, ATP2C1, S100A13, ZBTB38, RPS11, PRUNE2,
FMO2, CD52, FABP5, EZH2, GCH1, ZBTB20, CRYBG1, CD69, NRIP1
